Organism: Homo sapiens
Source: Harmonizome dataset Carcinogenome Chemical Perturbation Carcinogenicity Signatures
Set type: small molecule perturbation
Association: gene-small molecule perturbation associations by differential expression of gene following small molecule perturbation
Measurement: gene expression by L1000 assay

Increased expression (7):
SPAG4 LAGE3 MAP7 ANO10 SNAP25 UGT2B15 PSMD6

Decreased expression (28):
- S100P (S100 calcium binding protein P)
- NCK1 (NCK adaptor protein 1)
- PCNA (proliferating cell nuclear antigen)
- LYPLA1 (lysophospholipase 1)
- HEATR1 (HEAT repeat containing 1)
- VAT1 (vesicle amine transport 1)
- LYPLA1-TCEA1 (LYPLA1-TCEA1 readthrough)
- CORO2A (coronin 2A)
- YTHDF1 (YTH N6-methyladenosine RNA binding protein F1)
- TNFRSF21 (TNF receptor superfamily member 21)
- TM9SF3 (transmembrane 9 superfamily member 3)
- SLC23A1 (solute carrier family 23 member 1)
- CDS2 (CDP-diacylglycerol synthase 2)
- TRIM13 (tripartite motif containing 13)
- RHEB (Ras homolog, mTORC1 binding)
- PLAAT4 (phospholipase A and acyltransferase 4)
- TF (transferrin)
- TMEM230 (transmembrane protein 230)
- ATP6V1H (ATPase H+ transporting V1 subunit H)
- LPAR6 (lysophosphatidic acid receptor 6)
- IL17RB (interleukin 17 receptor B)
- SNX5 (sorting nexin 5)
- NUDT15 (nudix hydrolase 15)
- ACP5 (acid phosphatase 5, tartrate resistant)
- ZNF304 (zinc finger protein 304)
- ALDH1A1 (aldehyde dehydrogenase 1 family member A1)
- INPP1 (inositol polyphosphate-1-phosphatase)
- RCBTB2 (RCC1 and BTB domain containing protein 2)

Gene list: CRCGN015_HEPG2_48H:B04
DMSO perturbation at 48 h in HEPG2 (Carcinogenome)
